Gene list: FGF2
Species: Homo sapiens
Database: Harmonizome dataset CM4AI KOLF21J CRISPRi Gene Perturbation Atlas
Description: fibroblast growth factor 2 (basic). The protein encoded by this gene is a member of the fibroblast growth factor (FGF) family. FGF family members bind heparin and possess broad mitogenic and angiogenic activities. This protein has been implicated in diverse biological processes, such as limb and nervous system development, wound healing, and tumor growth. The mRNA for this gene contains multiple polyadenylation sites, and is alternatively translated from non-AUG (CUG) and AUG initiation codons, resulting in five different isoforms with distinct properties. The CUG-initiated isoforms are localized in the nucleus and are responsible for the intracrine effect, whereas, the AUG-initiated form is mostly cytosolic and is responsible for the paracrine and autocrine effects of this FGF. [provided by RefSeq, Jul 2008] (NCBI Entrez Gene Database, 2247)
Set type: gene perturbation
Association: gene-gene perturbation associations by differential expression of gene A following perturbation of gene B
Measurement: gene expression by RNA-seq

Increased expression (247):
SRMS, CNTNAP4, CCL5, OR2J3, PTH2, OLIG3, OLFM4, SLC30A2, GIMAP4, CXCL1, TNFRSF9, GLYAT, SLC35G5, MYO7A, AKR7L, SACK1A, CTRC, DUXB, KNG1, IGFL2, KLRK1, SPINK4, NXPH3, OR1L8, GLRA3,
TAS2R19, BMP3, OVCH1, REM1, HMX1, SPACA3, MYL2, STEAP4, GAD2, PMCH, TREML2, MUC22, RGPD4, PSCA, CELA1, CPB1, HEPACAM2, TTLL8, MEIKIN, TMEM121, SPINK14, SETSIP, PODN, COXFA4L2, SQOR,
GPX5, CLDN14, CD300LF, TCERG1L, ELOVL3, PDF, XKR3, TSPAN8, PRDM6, STING1, CCDC9B, SPATA31H1, OR2I1, LRRC8C-DT, H2BK1, CTXND1, H1-8, TMEM273, DIPK2B, DNAAF8, ANGPTL8, MOV10L1, GDF7, CACNA1S, LRTM3,
C10orf62, IL31RA, ESM1, RAET1E, ZNF98, SLC22A11, MS4A6E, CFHR3, SIM2, DMBX1, LRRC70, TAS1R1, RGS21, MS4A13, EXOC3L1, C1QL4, TBX3, MYH13, BHLHA9, TLR6, TMEM212, WFDC6, DYTN, QRFP, DMTN,
TRIM28, NTSR2, ALOX15B, FGR, RGR, HCRT, EPO, CRYBA1, TF, SMIM17, CARNS1, CLEC9A, CHRNA1, FSHR, HHLA2, GOLGA6A, IL36R, COX6A2, SYNE3, PCDHGA2, ALOXE3, ISLR, MS4A7, RGS11, PRPH,
RSAD2, CCL24, LRRC46, PCDHGB2, PSG3, ITGB2, NPC1L1, BTG4, TGM6, IRX1, DNAH8, SOX30, NAT2, ASCL5, CD8B, ACSM2A, SLITRK2, TRPM5, PITX2, CD22, POTEC, MT1M, PDCD1, FCER1G, FGF17,
ABRA, APOL6, APOL3, CCDC117, TBX22, LOC390937, NIF3L1, IRAK2, TRMO, MPP7, HS3ST3B1, TRIOBP, PSMG4, CES2, CCHCR1, ZIC1, HDAC4, HLA-F, RAB40C, JPT2, SLC7A7, SEC13, REEP4, KCNE1, CRK,
BMPR2, ZNF346, INAVA, ATG4B, ATP13A4, GRK3, SIX1, BTG2, PNPLA2, PSMD1, TMEM236, GJC1, HIF1A, NEURL1B, PRKCSH, ZCRB1, GGT1, BAMBI, FADS2, CHURC1, CLEC16A, RNF19A, LYRM1, CCNJL, TXNL4A,
BRD8, PCDHB5, CYB5R1, CFAP57, GOLGA6C, PCDHGB7, ACTR3C, TEX53, GLIPR1, FEM1C, MORN1, ZNF287, NABP1, BPNT2, KIF5A, AFG1L, HBEGF, ADAMTS3, SAMD8, AQP5, AEN, LARP7, ITGA6, TGFBI, EI24,
ACOT1, SLC31A2, LMBR1, POLI, POLR2A, TAGLN3, MMUT, ZYX, ZDHHC23, PRRC2B, UBE2J1, SAP18, MARCHF2, CCL26, ANO2, LOC107985101, SDC3, PELI2, EPB41L4B, CEND1, KHDC1, POM121

Decreased expression (124):
- CLTRN (collectrin, amino acid transport regulator)
- DUSP18 (dual specificity phosphatase 18)
- MOGAT1 (monoacylglycerol O-acyltransferase 1)
- ULBP3 (UL16 binding protein 3)
- CLIP4 (CAP-Gly domain containing linker protein family member 4)
- HAAO (3-hydroxyanthranilate 3,4-dioxygenase)
- CRY1 (cryptochrome circadian regulator 1)
- NAALADL2 (N-acetylated alpha-linked acidic dipeptidase like 2)
- KCNS3 (potassium voltage-gated channel modifier subfamily S member 3)
- CD109 (CD109 molecule)
- WDCP (WD repeat and coiled coil containing)
- CFAP161 (cilia and flagella associated protein 161)
- SLC8B1 (solute carrier family 8 member B1)
- CYREN (cell cycle regulator of NHEJ)
- MARCHF10 (membrane associated ring-CH-type finger 10)
- ZNF501 (zinc finger protein 501)
- ADRA1B (adrenoceptor alpha 1B)
- SLC16A8 (solute carrier family 16 member 8)
- TRPV3 (transient receptor potential cation channel subfamily V member 3)
- OR14A2 (olfactory receptor family 14 subfamily A member 2)
- RAPSN (receptor associated protein of the synapse)
- ANGPTL3 (angiopoietin like 3)
- ABCG4 (ATP binding cassette subfamily G member 4)
- LANCL3 (LanC like family member 3)
- LOC105378220
- NME5 (NME/NM23 family member 5)
- HES3 (hes family bHLH transcription factor 3)
- SCN2B (sodium voltage-gated channel beta subunit 2)
- CFAP100 (cilia and flagella associated protein 100)
- DNAI7 (dynein axonemal intermediate chain 7)
- PCDHGA9 (protocadherin gamma subfamily A, 9)
- RSPH4A (radial spoke head component 4A)
- PARVG (parvin gamma)
- SDR16C5 (short chain dehydrogenase/reductase family 16C member 5)
- VCX3A (variable charge X-linked 3A)
- ZNF575 (zinc finger protein 575)
- WEE2 (WEE2 oocyte meiosis inhibiting kinase)
- LOX (lysyl oxidase)
- ZBTB4 (zinc finger and BTB domain containing 4)
- CACNA2D4 (calcium voltage-gated channel auxiliary subunit alpha2delta 4)
- RANBP3L (RAN binding protein 3 like)
- KCNK9 (potassium two pore domain channel subfamily K member 9)
- RNF112 (ring finger protein 112)
- CIMAP2 (ciliary microtubule associated protein 2)
- EPHA5 (EPH receptor A5)
- KLF4 (KLF transcription factor 4)
- SDS (serine dehydratase)
- FAM209A (family with sequence similarity 209 member A)
- WFDC1 (WAP four-disulfide core domain 1)
- MYLK2 (myosin light chain kinase 2)
- GBX1 (gastrulation brain homeobox 1)
- IKZF4 (IKAROS family zinc finger 4)
- CENATAC (centrosomal AT-AC splicing factor)
- RELT (RELT TNF receptor)
- LAP3 (leucine aminopeptidase 3)
- BICC1 (BicC family RNA binding protein 1)
- CAMK4 (calcium/calmodulin dependent protein kinase IV)
- AP1B1 (adaptor related protein complex 1 subunit beta 1)
- XKR9 (XK related 9)
- AGER (advanced glycosylation end-product specific receptor)
- CHRNA9 (cholinergic receptor nicotinic alpha 9 subunit)
- TRMT11 (tRNA methyltransferase 11)
- CELA2B (chymotrypsin like elastase 2B)
- MAP3K9 (mitogen-activated protein kinase kinase kinase 9)
- KMT2E (lysine methyltransferase 2E (inactive))
- CCDC186 (coiled-coil domain containing 186)
- IPMK (inositol polyphosphate multikinase)
- ZKSCAN8 (zinc finger with KRAB and SCAN domains 8)
- NAP1L5 (nucleosome assembly protein 1 like 5)
- DUSP28 (dual specificity phosphatase 28)
- MRPS15 (mitochondrial ribosomal protein S15)
- GLIS1 (GLIS family zinc finger 1)
- ZC3H11A (zinc finger CCCH-type containing 11A)
- MOB1A (MOB kinase activator 1A)
- LIG4 (DNA ligase 4)
- ITSN2 (intersectin 2)
- CRY2 (cryptochrome circadian regulator 2)
- FAM167B (family with sequence similarity 167 member B)
- FZD8 (frizzled class receptor 8)
- LRRC2 (leucine rich repeat containing 2)
- RPL39L (ribosomal protein L39 like)
- TRMT13 (tRNA methyltransferase 13)
- KDM3A (lysine demethylase 3A)
- RHCE (Rh blood group CcEe antigens)
- ADAM29 (ADAM metallopeptidase domain 29)
- HDAC6 (histone deacetylase 6)
- FAM120B (family with sequence similarity 120 member B)
- TMEM141 (transmembrane protein 141)
- SEZ6L2 (seizure related 6 homolog like 2)
- PPM1M (protein phosphatase, Mg2+/Mn2+ dependent 1M)
- LYSMD1 (LysM domain containing 1)
- H3C8 (H3 clustered histone 8)
- ENTREP1 (endosomal transmembrane epsin interactor 1)
- ZBTB37 (zinc finger and BTB domain containing 37)
- DDAH1 (dimethylarginine dimethylaminohydrolase 1)
- ZNF335 (zinc finger protein 335)
- ANAPC4 (anaphase promoting complex subunit 4)
- OSBPL10 (oxysterol binding protein like 10)
- ANKRD40 (ankyrin repeat domain 40)
- FXYD5 (FXYD domain containing ion transport regulator 5)
- COL15A1 (collagen type XV alpha 1 chain)
- RUNDC3A (RUN domain containing 3A)
- SCOC (short coiled-coil protein)
- PPFIA3 (PPFI scaffold protein A3)
- ZNF317 (zinc finger protein 317)
- KCNJ11 (potassium inwardly rectifying channel subfamily J member 11)
- RTCB (RNA 2',3'-cyclic phosphate and 5'-OH ligase)
- ARVCF (ARVCF delta catenin family member)
- FAM149A (family with sequence similarity 149 member A)
- SH3YL1 (SH3 and SYLF domain containing 1)
- CDC42BPG (CDC42 binding protein kinase gamma)
- TLNRD1 (talin rod domain containing 1)
- KPNA5 (karyopherin subunit alpha 5)
- PPA2 (inorganic pyrophosphatase 2)
- CSRNP3 (cysteine and serine rich nuclear protein 3)
- GALNT14 (polypeptide N-acetylgalactosaminyltransferase 14)
- STAT2 (signal transducer and activator of transcription 2)
- NCAPG (non-SMC condensin I complex subunit G)
- SMAGP (small cell adhesion glycoprotein)
- C1orf53 (chromosome 1 open reading frame 53)
- CENPE (centromere protein E)
- MED26 (mediator complex subunit 26)
- COA7 (cytochrome c oxidase assembly factor 7)
- CHKB (choline kinase beta)
